BRD-K10882151_BO2 (inhibits RAD51)_PL21_6.0_h_40.0_um
Homo sapiens, Harmonizome dataset LINCS L1000 CMAP Signatures of Differentially Expressed Genes for Small Molecules

Set type: small molecule perturbation
Association: gene-small molecule associations by differential expression of gene following small molecule perturbation
Measurement: gene expression by L1000 assay

Increased expression (97):
- AMDHD2 (amidohydrolase domain containing 2)
- RCBTB2 (RCC1 and BTB domain containing protein 2)
- COL5A2 (collagen type V alpha 2 chain)
- EAPP (E2F associated phosphoprotein)
- PCK2 (phosphoenolpyruvate carboxykinase 2, mitochondrial)
- NUPR1 (nuclear protein 1, transcriptional regulator)
- TRIB2 (tribbles pseudokinase 2)
- TSC22D3 (TSC22 domain family member 3)
- SGCE (sarcoglycan epsilon)
- PEG10 (paternally expressed 10)
- FMO1 (flavin containing dimethylaniline monoxygenase 1)
- COL6A1 (collagen type VI alpha 1 chain)
- PLIN2 (perilipin 2)
- CCNI (cyclin I)
- RBP1 (retinol binding protein 1)
- DPP4 (dipeptidyl peptidase 4)
- C6orf62 (chromosome 6 open reading frame 62)
- CPE (carboxypeptidase E)
- EIF5 (eukaryotic translation initiation factor 5)
- MORC4 (MORC family CW-type zinc finger 4)
- ANXA3 (annexin A3)
- PTPRO (protein tyrosine phosphatase receptor type O)
- SLC7A7 (solute carrier family 7 member 7)
- SNHG32 (small nucleolar RNA host gene 32)
- CHMP6 (charged multivesicular body protein 6)
- DDIT3 (DNA damage inducible transcript 3)
- H2AC6 (H2A clustered histone 6)
- ADGRG2 (adhesion G protein-coupled receptor G2)
- SNX7 (sorting nexin 7)
- TMEM176B (transmembrane protein 176B)
- FOLH1 (folate hydrolase 1)
- MARCHF6 (membrane associated ring-CH-type finger 6)
- CXCL8 (C-X-C motif chemokine ligand 8)
- ABAT (4-aminobutyrate aminotransferase)
- EFEMP1 (EGF-like fibulin extracellular matrix protein 1)
- FOLR1 (folate receptor alpha)
- CRISPLD2 (cysteine rich secretory protein LCCL domain containing 2)
- EVI2A (ecotropic viral integration site 2A)
- HOOK2 (hook microtubule tethering protein 2)
- GULP1 (GULP PTB domain containing engulfment adaptor 1)
- CDH1 (cadherin 1)
- FCGR3B (Fc gamma receptor IIIb)
- LYPD1 (LY6/PLAUR domain containing 1)
- COL6A3 (collagen type VI alpha 3 chain)
- COLEC12 (collectin subfamily member 12)
- MGAM (maltase-glucoamylase)
- PFKP (phosphofructokinase, platelet)
- MAFB (MAF bZIP transcription factor B)
- SRGN (serglycin)
- VCAM1 (vascular cell adhesion molecule 1)
- SCD (stearoyl-CoA desaturase)
- UCP2 (uncoupling protein 2)
- TBC1D31 (TBC1 domain family member 31)
- TFPI (tissue factor pathway inhibitor)
- TMEM176A (transmembrane protein 176A)
- CAP2 (cyclase associated actin cytoskeleton regulatory protein 2)
- DNAJB1 (DnaJ heat shock protein family (Hsp40) member B1)
- FCGR2A (Fc gamma receptor IIa)
- HSP90AB1 (heat shock protein 90 alpha family class B member 1)
- PHLDA1 (pleckstrin homology like domain family A member 1)
- CLEC2B (C-type lectin domain family 2 member B)
- HSPA6 (heat shock protein family A (Hsp70) member 6)
- MYLK (myosin light chain kinase)
- SLC7A11 (solute carrier family 7 member 11)
- LPAR6 (lysophosphatidic acid receptor 6)
- TSPAN8 (tetraspanin 8)
- THBS2 (thrombospondin 2)
- ZFP36L1 (ZFP36 like 1 zinc finger CCCH-type)
- ATP9A (ATPase phospholipid transporting 9A)
- AARS1 (alanyl-tRNA synthetase 1)
- ASNS (asparagine synthetase (glutamine-hydrolyzing))
- SLIT2 (slit guidance ligand 2)
- PEG3 (paternally expressed 3)
- RRAGD (Ras related GTP binding D)
- LAMP5 (lysosome associated membrane protein 5)
- CCL2 (C-C motif chemokine ligand 2)
- CNPY3 (canopy FGF signaling regulator 3)
- BAG3 (BAG cochaperone 3)
- G0S2 (G0/G1 switch 2)
- DDIT4 (DNA damage inducible transcript 4)
- RNASET2 (ribonuclease T2)
- KYNU (kynureninase)
- CCL4 (C-C motif chemokine ligand 4)
- SLC38A1 (solute carrier family 38 member 1)
- HMOX1 (heme oxygenase 1)
- TRIB3 (tribbles pseudokinase 3)
- MDK (midkine)
- MME (membrane metalloendopeptidase)
- 1060P11.3
- HLA-DQA1 (major histocompatibility complex, class II, DQ alpha 1)
- WSB1 (WD repeat and SOCS box containing 1)
- ZNF451 (zinc finger protein 451)
- MAF (MAF bZIP transcription factor)
- IGF1R (insulin like growth factor 1 receptor)
- UPP1 (uridine phosphorylase 1)
- SPATS2L (spermatogenesis associated serine rich 2 like)
- HSPA1A (heat shock protein family A (Hsp70) member 1A)

Decreased expression (56):
CLU, WFDC2, EXOSC4, TNFAIP3, HSD17B2, SIK1, RRM2, CCND2, INPP5A, SLC5A6, SPINK2, MYB, ADRB2, LTBP1, MAP3K5, TSPAN13, SLC39A8, MAP7, PRDX1, XK, SPTBN1, MTSS1, CHEK1, BCL11A, NT5E,
PLCB4, SLC30A1, CPA3, GLUL, HPGD, APLP2, CLIC4, FOSB, FASTKD5, GRIA2, RPS6KA1, CXADR, SEL1L3, PSD3, TFRC, KANK1, CCNE2, NFIB, CD59, NT5DC2, KLF4, TLE1, HDAC9, ICMT, FHL1,
UBA1, ADAMTS1, RPL10, PLTP, LOC100505650, ADARB1
